Gene list: Regulation Dynamics Hepatic Lincrnas GSE65444 1
Species: Mus musculus
Database: Enrichr library RNAseq Automatic GEO Signatures Mouse
Study: GSE65444
Set type: genes differentially expressed between conditions of a GEO RNA-seq study

Up-regulated or higher (250):
Comt, Atp8b1, Cyp2f2, C1s1, Ldah, Kifc3, Col4a1, Enpp3, Cyp4a12a, Gm18635, Mtnr1a, Dmbx1, Ces4a, Csad, Crtc3, 2200002D01Rik, Zkscan3, Mup10, Gstp1, C9, Pkdrej, Qprt, Slc25a17, Cyp2c67, GM20390,
Mindy3, Cyp7b1, Trip4, Adora1, Phospho1, Fmn2, Zfp141, Zfp687, Ugt2b35, Tcaim, Sdr9c7, Megf8, Mmp15, Nudt7, Gstm6, Gm10177, AI661453, Znrf2, Gstp2, Mif, Grhpr, Ugt2b38, Mn1, Mthfd2, Mup17,
Arl6ip1, Serpina1e, Bok, Adh6-ps1, Clec2h, Mup9, Mup12, Aldoc, Mup21, Plekha1, Foxa1, Mettl26, Slc41a2, Ldhd, Slc25a33, Pim1, Ccnf, Gm4956, Pla2g6, Hsd17b12, Mup13, F2r, Kdm5d, Ncoa4, Cyp4v3,
Slc11a2, Fst, Mup16, Adarb2, Uty, Ugt2b5, Slc35e3, Ikbkg, Mup7, Hsd3b2, Aox1, Ifi47, Hsd3b5, Uba5, Acox2, Cdc34, Pgp, Snx29, Degs1l, Aox3, Ces3b, Mup6, Prdx5, Apoc2, Pnpla7,
Ces2e, Mup2, Atg16l2, Ttc39c, Blvrb, Irag1, Tpst2, Keg1, Daglb, Tecpr2, P2rx4, Tmem19, Capn8, Slc49a4, Selenbp2, Aadat, Gclc, Lonp2, Nat8, Tubb5, Col27a1, Osgin1, Rbpms, Chpt1, Serpina12,
Bik, Mbd1, Cyp2c53-ps, Slc39a4, Mical2, Mup3, Mup15, Pgk1-rs7, C1ra, Lama3, Nr2c2ap, Mup-ps19, Gstm1, Scp2, Clstn3, Gtpbp4-ps1, Slco1a1, Adgrv1, Mup20, Nphp3, Tmed9, Scamp5, Cblc, Mug1, Cmtm6, Cyp8b1,
Creg1, Gstm3, Vmp1, Gabrq, Ern1, Slc15a5, Sel1l3, Gse1, Akr7a5, Fitm1, Mcm10, Ihh, Ephx2, Dyrk2, Mup14, Nme1, Cyp4a30-ps, Ces1e, Ugt2b1, Insc, Cyp2u1, Usp10, Echdc2, Carmil1, Eps8l2,
Eif2s3y, Rbbp4, Abhd5, Col5a3, Hspa1a, Nme2, Tgfa, Hao1, Apoa1, Abcb10, Mapk15, Nox4, Hspa1b, Rcc2, Lpl, Elovl3, Ppp1r1b, Eif4a-ps4, Gale, Ces3a, Ephx1, Olfm3, Ugt2b36, Prpf6, Cyp4a12b,
Serp1, Rnf125, G6pc1, C8b, Slc22a30, Nat8f5, Ppib, Tspan33, C8a, Mup1, Rnf11, Tmc7, Gbf1, Ces1f, Prpsap1, Snap47, Gm8355, Pdilt, Maged1, Gucd1, Mup19, Ugdh, Adgrf1, Plekhb1, Egfr,
Susd4, Serpina3k, Abcg2, Alas2, Ca3, Cope, Hspb6, Ddx3y, Gstp-ps, Serpina1a, Cspg5, Pitx3, Tubb4b, B3galt1, Slco2a1, Slc22a28, C6, Scara5, Srd5a1, Cyp2d9, Fkbp11, Bet1, Gm8893, Ctdp1

Down-regulated or lower (250):
Tent5a BC089597 Hsd3b1 Gm17205 Abhd15 Gls2 Dhcr24 Shank2 Gm7463 Agt Cyp3a41b Cyp2c38 Trim24 Ugt1a1 Dll1 Mup-ps14 Nnmt Fign Pcsk9 Sfxn2 Pcsk5 Borcs7 Cyp3a41a Akr1d1 Zap70
Hpd Insig1 Slc6a12 Ces1b Hexb Gstt3 Mmd2 Gm15375 Cyp2a22 Plscr2 Cyp2c69 Lhpp Slc22a27 Tcn2 Cyp2c54 Eif2s3x Sqor Ctsc Per1 Cbr1 F7 Cntn1 Ces1c Homer2 Bche
Ntrk2 Ccdc68 Sall1 H2-Q1 Dhrs7 Mrpl48 Hamp2 Cyp2c37 Rsph4a Slc17a4 Fkbp5 Slc23a1 Cyp2g1 Gm14288 Gm8506 Acss3 Slc25a27 Mmd Bnip5 Itga4 Prom2 Setd4 Cd5l Gbp7 Mup-ps10
Fmo3 9030619P08Rik Amigo2 Cd1d1 Gpt Chrm1 Sult2a6 Apol7a Fmo1 P2ry1 Serpina6 Slc16a7 Fdft1 Alas1 Nr1i3 Spp2 Cyp4x1 Sdc1 Slc13a3 Cux2 Gm26992 Gramd1c Sdr42e1 Prodh Acot4
Fmo2 Sult1a1 Tead1 Enpp1 Angptl3 Tmem25 C3 BC025446 Sult3a1 Tcim Gm29920 Abcd2 Vps50 Ildr2 Hmgcr Slc47a1 Got1 Slc29a1 Cyp3a44 Acy1 Atp6v0d2 St3gal5 Papss2 Sult2a1 Cerkl
Zbed4-ps1 Dqx1 Esr1 Ankrd55 H3c14 Kng1 Acot3 Uroc1 P2ry4 Dgat2 Mup-ps12 Pter Oat Zbed4-ps2 Grn Gstk1 Gstt1 Aldh3b3 Lrtm1 Mpc1 Cyp39a1 Tenm3 Nipal1 Slc22a29 Eci3
Tob1 Serpinb1a Mup-ps13 Dnajc30 Cers6 Sult1c2 Selenok-ps7 Sult2a3 Cyp2c50 Echdc3 Hamp Gamt Orm3 Slco1a4 Lect2 Sbk1 Aldh1b1 Lacc1 Hmgcs1 Ncmap Cyp2b9 Ass1 Abhd2 Ugt1a5 Cyp3a16
Gypc Alb Ctsb C030005K15Rik Slc16a12 Esrrg Cth Pm20d1 Slc1a2 Pcp4l1 Rgn Fmn1 Atg3 Rida Cyp2b13 Rdh9 Ccnd1 Pon1 Cyp2c39 RP23-234F23.1 Por Acsl3 Gm42718 Prlr Dct
Bmper Mfsd2a Cd59a Cyp2a4 Fzd8 Sult1d1 Maob Cyp17a1 As3mt Gnpnat1 Fcna Tox Fam169b Zfp292 Prom1 Dgka Nrn1 Mat1a Tgm1 Sult2a5 Ahcy Lss Slc3a2 Cyp2b27-ps N4bp2l1
Gin1 Hgfac Tert Sh2d4a H2-Q6 Sult2a2 Kcnq3 Evc Gas1 Hadh A1bg Enpep Slc16a5 Gm6882 Tmem98 Cyp2b10 Ttpa Mgst3 Pla1a Bnip3 Pbx1 Tm6sf2 Rpgrip1 Cd302 Cyp7a1
